Organism: Homo sapiens
Source: Enrichr library LINCS L1000 Chem Pert
Set type: genes differentially expressed after treatment with a drug or compound
Resource: https://clue.io/

Up-regulated or higher (57):
- DPF2 (double PHD fingers 2)
- ATP2A3 (ATPase sarcoplasmic/endoplasmic reticulum Ca2+ transporting 3)
- ATP5PD (ATP synthase peripheral stalk subunit d)
- RRP8 (ribosomal RNA processing 8)
- B9D2 (B9 domain containing 2)
- HSD17B11 (hydroxysteroid 17-beta dehydrogenase 11)
- CUL5 (cullin 5)
- GDI2 (GDP dissociation inhibitor 2)
- BBS7 (Bardet-Biedl syndrome 7)
- CDKN2D (cyclin dependent kinase inhibitor 2D)
- TBC1D31 (TBC1 domain family member 31)
- CSHL1 (chorionic somatomammotropin hormone like 1)
- DYNC2LI1 (dynein cytoplasmic 2 light intermediate chain 1)
- DAZAP2 (DAZ associated protein 2)
- SOX11 (SRY-box transcription factor 11)
- ARTN (artemin)
- CDHR1 (cadherin related family member 1)
- DNAJC2 (DnaJ heat shock protein family (Hsp40) member C2)
- ADH5 (alcohol dehydrogenase 5 (class III), chi polypeptide)
- DCP1A (decapping mRNA 1A)
- ARHGAP25 (Rho GTPase activating protein 25)
- PAF1 (PAF1 component of Paf1/RNA polymerase II complex)
- ARHGAP35 (Rho GTPase activating protein 35)
- TRIM13 (tripartite motif containing 13)
- CD55 (CD55 molecule (Cromer blood group))
- CNTN5 (contactin 5)
- CBLL1 (Cbl proto-oncogene like 1)
- CPA4 (carboxypeptidase A4)
- GREM2 (gremlin 2, DAN family BMP antagonist)
- NTRK2 (neurotrophic receptor tyrosine kinase 2)
- CEP164 (centrosomal protein 164)
- TMEM97 (transmembrane protein 97)
- MELK (maternal embryonic leucine zipper kinase)
- RBM15B (RNA binding motif protein 15B)
- FERMT2 (FERM domain containing kindlin 2)
- ATAD2 (ATPase family AAA domain containing 2)
- AURKA (aurora kinase A)
- DHX38 (DEAH-box helicase 38)
- BTF3P11 (basic transcription factor 3 pseudogene 11)
- MVB12B (multivesicular body subunit 12B)
- C5 (complement C5)
- PPP1R17 (protein phosphatase 1 regulatory subunit 17)
- ATP6V1D (ATPase H+ transporting V1 subunit D)
- APOE (apolipoprotein E)
- ASAP2 (ArfGAP with SH3 domain, ankyrin repeat and PH domain 2)
- SKIC2 (SKI2 subunit of superkiller complex)
- ASMT (acetylserotonin O-methyltransferase)
- GRID2 (glutamate ionotropic receptor delta type subunit 2)
- ADD3 (adducin 3)
- JUN (Jun proto-oncogene, AP-1 transcription factor subunit)
- PPARG (peroxisome proliferator activated receptor gamma)
- TMEM230 (transmembrane protein 230)
- DNAH9 (dynein axonemal heavy chain 9)
- ELAVL1 (ELAV like RNA binding protein 1)
- GRM4 (glutamate metabotropic receptor 4)
- CCDC22 (CCC complex scaffolding subunit CCDC22)
- ERLIN1 (ER lipid raft associated 1)

Down-regulated or lower (46):
- ABCB6 (ATP binding cassette subfamily B member 6 (LAN blood group))
- ABCC5 (ATP binding cassette subfamily C member 5)
- APOA1 (apolipoprotein A1)
- APOE (apolipoprotein E)
- APOOL (apolipoprotein O like)
- ARL1 (ARF like GTPase 1)
- ATXN2L (ataxin 2 like)
- C3 (complement C3)
- CD24 (CD24 molecule)
- CD320 (CD320 molecule)
- CD3E (CD3 epsilon subunit of T-cell receptor complex)
- CDC16 (cell division cycle 16)
- CDC40 (cell division cycle 40)
- CDC42EP4 (CDC42 effector protein 4)
- CHAC1 (ChaC glutathione specific gamma-glutamylcyclotransferase 1)
- COMMD8 (COMM domain containing 8)
- CREBL2 (cAMP responsive element binding protein like 2)
- DNMT1 (DNA methyltransferase 1)
- EED (embryonic ectoderm development)
- FGFR4 (fibroblast growth factor receptor 4)
- FKBP14 (FKBP prolyl isomerase 14)
- GAPDH (glyceraldehyde-3-phosphate dehydrogenase)
- GMFB (glia maturation factor beta)
- GMNN (geminin DNA replication inhibitor)
- HMBS (hydroxymethylbilane synthase)
- IFNA14 (interferon alpha 14)
- IFT122 (intraflagellar transport 122)
- IMPG1 (interphotoreceptor matrix proteoglycan 1)
- ITIH4 (inter-alpha-trypsin inhibitor heavy chain 4)
- KLHL21 (kelch like family member 21)
- KRT19P2 (keratin 19 pseudogene 2)
- KXD1 (KxDL motif containing 1)
- MAPK9 (mitogen-activated protein kinase 9)
- ME2 (malic enzyme 2)
- NPR1 (natriuretic peptide receptor 1)
- NRCAM (neuronal cell adhesion molecule)
- ODR4 (odr-4 GPCR localization factor homolog)
- P4HA2 (prolyl 4-hydroxylase subunit alpha 2)
- PDGFRA (platelet derived growth factor receptor alpha)
- RFC2 (replication factor C subunit 2)
- SFRP1 (secreted frizzled related protein 1)
- SLC19A4P (solute carrier family 19 member 4, pseudogene)
- SOS2 (SOS Ras/Rho guanine nucleotide exchange factor 2)
- STK38 (serine/threonine kinase 38)
- TIMM9 (translocase of inner mitochondrial membrane 9)
- TRAM2 (translocation associated membrane protein 2)

Gene list: CPC002 VCAP 24H-pd 198306-10.0
